# CPC019 PC3 6H-BRD-K60070073-10.0

Organism: Homo sapiens
Source: Enrichr library LINCS L1000 Chem Pert
Set type: genes differentially expressed after treatment with a drug or compound
Resource: https://clue.io/

Up-regulated or higher (14):
SLC27A3 HSPH1 CDHR1 ZNF839 ZNRF4 MBD3 KLHL27 ASRGL1 ZZEF1 CCL25 DMAC2 PTK2B MELK ADH5

Down-regulated or lower (13):
PAX8, HNRNPH3, AMDHD2, ASMT, NOS3, ATF1, ALOX5AP, ETHE1, CLN5, AK2, DHX29, ATXN7L1, MFSD1
